BCKDK knockdown 96h MCF7
Homo sapiens, Enrichr library L1000 Kinase and GPCR Perturbations

Set type: genes differentially expressed after knockdown, knockout, mutation or overexpression of the named gene
Resource: https://clue.io/

Up-regulated or higher (299):
MRPL58, BPNT1, HEXA-AS1, PITPNB, UNC119B, ZNF362, RAD21L1, ZNF276, GRID2, HNRNPA3P1, RPF1, AQR, FEZF2, PUS1, RBBP7, MAGEB4, DUSP7, SPEF1, ZNF787, ASMT, MYO7B, CPLX2, REG1CP, SLC2A11, MAGIX,
EDDM3B, FETUB, TSNAX, GPR153, USP33, AATF, NHLRC2, TRIM33, SCARB1, HYDIN, PLEKHH3, H4C13, CDX1, MGC13053, CD7, GFOD2, NOS3, MAL, ESF1, RRP15, THOC6, POLR2K, CATR1, UBTD1, DDIT4,
USH1C, PTH2R, GDF2, MED14, AMZ2, NLRP3, ZNF292, JPH2, SERGEF, H2BC15, SP3P, CYP11A1, FOXD3, HSD3B2, TMOD2, REPS1, PKN2, FASTKD4, RPS6KB2, CUBN, ZXDB, RPS6, YRDC, CDC42EP2, GOT1,
ZNF480, KRT24, AFDN-DT, MTNR1A, SMCHD1, LOC729164, PURG, CYP19A1, IGH, DPH5, H4C6, SLC25A28, FNDC4, AKAP11, FABP2, DOC2A, APPL1, KIR3DL3, C6orf15, RRP9, MBTD1, DDC, GFRA3, EPHB4, PNPLA4,
PAH, LPAL2, AP4E1, LINC00115, NPVF, PLA2R1, ZNF675, C1orf50, PTTG2, OGA, BTN2A1, MYF5, SPATA31C2, GPD2, KRT6A, TSGA10, PECR, APOE, PPA1, RNF32, NPHS1, SERTAD3, LOC157562, FUT6, SIX5,
AOC4P, ASH1L, NDUFS3, ZNF839, TAS2R9, ZNF654, RNFT1, GCM2, RBM42, RYR2, PLCH2, HES2, KAZN, CBX8, HBP1, ALDH8A1, RARS2, SLC16A3, HTR6, PATJ, SNX3, ZNF471, MOCS3, BAIAP3, CCDC30,
BRD8, GPATCH4, CCR9, HMGB3P1, NDUFAF5, DENND3, VAV3, ACKR4, GTPBP10, EGLN3, MAGEA11, NPHP1, INHA, LOC57399, ABHD18, ZBED4, PHF20L1, LOC100505960, LINC00260, GPR85, BMP6, TYR, TBX6, TBC1D22B, GNGT1,
SMURF1, SIGLEC7, TNS3, NDUFA13, MACF1, STAR, TNKS, NPHP4, RAB8A, PDK2, ZNF154, PUF60, CFAP46, PRMT3, CEACAM3, SLC4A5, CNTNAP3B, ZC3H7B, SLC22A2, IL4, SARDH, DR1, OR7C1, TMEM156, RORB,
ZMAT5, NPIPB3, STMN3, TAOK1, CBX7, DRC3, RXFP3, SLC25A30, LOC100287387, RPL17, IQCE, MMP25, RGS7, DMC1, MOS, FAM224A, MTSS2, VHL, SLC28A3, PIK3C2A, IL17B, GUCY1A2, TTTY2, YOD1, TNFRSF13B,
FN3K, MAGOH2P, SH2D3C, KIAA0586, EFNB1, NDUFS1, BAAT, ACTN1, KIR2DL1, MGC2752, HOXA7, DPF1, LOC100130741, RAB5B, MIS12, FSTL4, HEXB, FOXC2, PDE10A, LINC00588, HTR7P1, ARVCF, TM2D1, IL17A, FADS3,
BAIAP2, NDUFAF4, OR12D2, CTPS1, FASLG, S100A13, CDX4, SIGLEC5, MYLK, OSTM1, SLC13A2, FOXL1, CARS2, SNX29P2, LINC03124, SLC25A42, LAMP2, CDYL, CRTAM, ATRX, SLC5A12, FOXA2, TRAV8-3, SPAG6, ZNF37BP,
HUNK, DIAPH2-AS1, FCAR, COLEC11, DNAAF8, PCDHGB6, FYCO1, NPAS2, TNFSF15, PRKG2, MDFI, SMU1, ZNF391, EPS8L2, PREX2, NEDD8, ZNF355P, ALPK1, ZSCAN12, IL18, LOC100131298, LRRC49, GABRG3, GLE1

Down-regulated or lower (300):
ABCC9, ABCG4, ACOT8, ADAM15, ADAM22, AGTR2, ALMS1, AMOT, ANP32CP, APBA1, APCS, APH1A, APOC4, ARID3B, ARMCX6, ARR3, ASH2L, ASIC1, ATAD5, ATG4B, ATP2C1, ATP8B3, B4GALT7, BCAN, BCAP29,
BCL9, BLCAP, BMP8A, BNIP3, BRD7P3, C14orf93, C22orf31, C22orf46P, C2CD5, C2orf68, C2orf72, CABYR, CACYBP, CADM4, CALM2, CARD8, CASR, CAT, CBLB, CBLN1, CDK11A, CDK14, CEP290, CFAP74, CHRM2,
CHRNA3, CLEC1A, CLIC1, CLTA, CPS1-IT1, CRHR1, CROT, CRYBB3, CSK, CXCL3, CYP4F2, CYREN, CYTH3, DCAF7, DCC, DDX56, DENND5B, DKFZP434C153, DLGAP2, DLK2, DNAJC11, DNPEP, DOHH, DPP8, DPY19L1P1,
DTNB, ECSIT, EEA1, EEF1A1, EGFL7, EMCN, ENTPD2, ENTREP3, EPM2A, ESR2, EXOC6B, EXTL1, FAM174C, FBP2, FBXL8, FBXO24, GFER, GFRA4, GNA11, GOLGA2P5, GOLGA6A, GOSR2, GRIA4, GRIN2B, GSTCD,
GTF3C2, H1-3, H2AX, HADHA, HCG9, HEATR6, HEMK2, HEYL, HLA-DOA, HMMR, HNF4A, HNRNPUL2, HOXC4, HS3ST2, IFNA7, IKZF1, IL22, INKA2, INSRR, INTS11, IQSEC3, IRGC, ITSN2, KANK1, KCNA4,
KLC2, KRI1, KRT12, KRT76, KRT84, LCOR, LENEP, LGALS14, LIMA1, LLPH, LMNB1, LOC100129648, LOC100287590, LOC282997, MAD2L1BP, MAP6D1, MAP7D3, MAPK8, MAPK8IP1, MBD3, MCM2, MMP24, MPPED2, MRPL41, MRPL9,
MTMR7, MUL1, MYO15A, MYO19, NAG18, NCKAP1L, NEDD4, NEK1, NLRP1, NMT2, NOP14-AS1, NOP16, NOS1, NPDC1, NSD2, NSL1, NUCKS1, NUDCD3, NUDT1, NUP107, NUP85, NUP88, NYX, OPN3, OR11A1,
OR1F1, OR2F2, OR5I1, OR7A10, OR7E24, PCBP1, PCNA, PCYT1B, PDS5A, PEX6, PFKFB2, PHF24, PHTF2, PLAGL2, PPEF2, PPM1G, PPP1R8, PPP2R5E, PPP4R4, PRKACG, PROP1, PRORP, PRPH2, PRRG2, PRUNE1,
PTCD1, PVT1, PXMP2, RAB3GAP2, RAD51, RAD51B, RALY, RANBP9, RAP2B, RBM12, RC3H2, RCAN3, RETREG2, RGSL1, RMI1, RPA1, RPL41, RPS15, RPS15A, RPS18, RPS24, RPS2P45, RPS6KC1, RTF2, RTN4,
S100G, SCAND2P, SCYL2, SEMA4G, SENP5, SERPINA4, SETD2, SHOX2, SIRT5, SLC12A4, SLC22A17, SLC43A3, SLC5A7, SMAD6, SMG6, SNAPC3, SNAPC4, SNRPF, SNTB2, SNX4, SOHLH2, SOX5, SPATA6, SPOUT1, SRR,
STRADA, STUB1, TADA3, TAF13, TAOK3, TARDBP, TAS2R13, TAS2R14, TATDN2, TBC1D10B, TCEAL4, TEC, TEX28, TFDP3, THOC2, TLE6, TMED3, TMEM115, TMEM143, TMEM242, TMEM97, TP53BP2, TRAPPC12, TREML2, TRIM21,
TSHR, TSPY1, TTTY14, TUBGCP3, USP19, UTS2, VPS16, VPS52, WAC, WDR4, WDR48, WDR59, WDR77, XCR1, XPNPEP1, XPNPEP2, YWHAZ, ZFAND3, ZKSCAN1, ZNF3, ZNF423, ZNF442, ZNF507, ZSCAN2, ZSWIM1
